Organism: Homo sapiens
Source: Harmonizome dataset CMAP Signatures of Differentially Expressed Genes for Small Molecules
Set type: small molecule perturbation
Association: gene-small molecule associations by differential expression of gene following small molecule perturbation
Measurement: gene expression by microarray

Increased expression (99):
RGS5, MAGI1, CLTA, INA, ADORA1, LATS1, LMF1, IL11, ATP6V0A2, CBLIF, TMEM176A, AKT2, NANOG, MYL10, AGFG1, GNA11, TTC38, RAP1GAP, ZBTB20, USP53, TLN2, KLHL28, ATAT1, SLC28A3, IQCE,
RPL7, SFTPB, CRHR2, APOE, EFR3B, CRYGC, FLVCR2, HLA-DPA1, NOS1AP, ABTB2, EMID1, PPFIBP2, KCNS1, CILP, LRFN4, RPS6KA4, CDH8, POFUT1, CCNP, ZFTRAF1, EXPH5, IL27RA, TAF6L, EGFR, GYPB,
EFNA4, SIT1, GPR153, KLHL3, S100A13, AREG, ALOX12P2, STS, FLT4, NPFFR1, TRAF4, RUFY3, SEMA4C, DICER1, HTR5A, BSPRY, ANK3, IRF5, HOXB9, C1orf105, SPHK1, RGS10, MYO9B, PTPN11, CREBZF,
TCAF1, KANK1, SLC16A3, CRYBG2, CTNNA1, KRTAP5-8, RDH5, LY6G5C, SMPD2, CHRNA6, LAMB3, TOP3B, ATP10B, GRIP2, OGFR, TMEM63A, GGA1, AFF2, KIF16B, FUT2, MFSD6, CPN2, CYB561, PML

Decreased expression (97):
- DENND4C (DENN domain containing 4C)
- ITGA10 (integrin subunit alpha 10)
- PRICKLE3 (prickle planar cell polarity protein 3)
- SLC29A3 (solute carrier family 29 member 3)
- MRPL44 (mitochondrial ribosomal protein L44)
- TRPS1 (transcriptional repressor GATA binding 1)
- CBX7 (chromobox 7)
- PLCB3 (phospholipase C beta 3)
- LRRK1 (leucine rich repeat kinase 1)
- THEM6 (thioesterase superfamily member 6)
- IFIT1 (interferon induced protein with tetratricopeptide repeats 1)
- TRPV1 (transient receptor potential cation channel subfamily V member 1)
- SPON2 (spondin 2)
- DZANK1 (double zinc ribbon and ankyrin repeat domains 1)
- NOL6 (nucleolar protein 6)
- DNAJB2 (DnaJ heat shock protein family (Hsp40) member B2)
- MYH15 (myosin heavy chain 15)
- HDHD3 (haloacid dehalogenase like hydrolase domain containing 3)
- BIRC3 (baculoviral IAP repeat containing 3)
- NFE2L3 (NFE2 like bZIP transcription factor 3)
- TBC1D17 (TBC1 domain family member 17)
- TUBA3C (tubulin alpha 3c)
- TKFC (triokinase and FMN cyclase)
- TRAPPC14 (trafficking protein particle complex subunit 14)
- KBTBD4 (kelch repeat and BTB domain containing 4)
- LPAR6 (lysophosphatidic acid receptor 6)
- SLC20A2 (solute carrier family 20 member 2)
- STX1A (syntaxin 1A)
- DGCR11 (DiGeorge syndrome critical region gene 11)
- KCTD15 (potassium channel tetramerization domain containing 15)
- SUV39H2 (SUV39H2 histone lysine methyltransferase)
- TPCN1 (two pore segment channel 1)
- FAM53B (family with sequence similarity 53 member B)
- STK11 (serine/threonine kinase 11)
- CD300C (CD300c molecule)
- TESK1 (testis associated actin remodelling kinase 1)
- TRABD (TraB domain containing)
- BAK1 (BCL2 antagonist/killer 1)
- PLEKHM2 (pleckstrin homology and RUN domain containing M2)
- H4C4 (H4 clustered histone 4)
- POM121 (POM121 transmembrane nucleoporin)
- PTCD1 (pentatricopeptide repeat domain 1)
- RAB23 (RAB23, member RAS oncogene family)
- DNMT3B (DNA methyltransferase 3 beta)
- RPAP1 (RNA polymerase II associated protein 1)
- RSAD1 (radical S-adenosyl methionine domain containing 1)
- FES (FES proto-oncogene, tyrosine kinase)
- ATP6V0E2 (ATPase H+ transporting V0 subunit e2)
- PIR (pirin)
- HPSE (heparanase)
- CHMP7 (charged multivesicular body protein 7)
- CCL2 (C-C motif chemokine ligand 2)
- CDK6 (cyclin dependent kinase 6)
- SMUG1 (single-strand-selective monofunctional uracil-DNA glycosylase 1)
- BAHD1 (bromo adjacent homology domain containing 1)
- ARID5A (AT-rich interaction domain 5A)
- POMGNT1 (protein O-linked mannose N-acetylglucosaminyltransferase 1 (beta 1,2-))
- POR (cytochrome p450 oxidoreductase)
- NSMF (NMDA receptor synaptonuclear signaling and neuronal migration factor)
- LOC729164
- ZNF816 (zinc finger protein 816)
- DRC9 (dynein regulatory complex subunit 9)
- THBS3 (thrombospondin 3)
- SEC31B (SEC31 homolog B, COPII component)
- MINDY3 (MINDY lysine 48 deubiquitinase 3)
- ECM2 (extracellular matrix protein 2)
- PARP12 (poly(ADP-ribose) polymerase family member 12)
- ACADS (acyl-CoA dehydrogenase short chain)
- PLEKHF1 (pleckstrin homology and FYVE domain containing 1)
- TRIM5 (tripartite motif containing 5)
- NABP2 (nucleic acid binding protein 2)
- ISG15 (ISG15 ubiquitin like modifier)
- KYAT1 (kynurenine aminotransferase 1)
- EGR2 (early growth response 2)
- HNRNPA3P1 (heterogeneous nuclear ribonucleoprotein A3 pseudogene 1)
- NOL10 (nucleolar protein 10)
- RHBDF2 (rhomboid 5 homolog 2)
- PARP16 (poly(ADP-ribose) polymerase family member 16)
- GSTZ1 (glutathione S-transferase zeta 1)
- DNMBP (dynamin binding protein)
- NTSR1 (neurotensin receptor 1)
- HYAL2 (hyaluronidase 2)
- AAR2 (AAR2 splicing factor)
- BPI (bactericidal permeability increasing protein)
- ABHD4 (abhydrolase domain containing 4, N-acyl phospholipase B)
- EPHX1 (epoxide hydrolase 1)
- APOBEC3C (apolipoprotein B mRNA editing enzyme catalytic subunit 3C)
- CHRNA10 (cholinergic receptor nicotinic alpha 10 subunit)
- PYGB (glycogen phosphorylase B)
- C2CD2 (C2 calcium dependent domain containing 2)
- HOXA5 (homeobox A5)
- GID4 (GID complex subunit 4 homolog)
- C5 (complement C5)
- HP (haptoglobin)
- PDGFD (platelet derived growth factor D)
- ZNF428 (zinc finger protein 428)
- SLC9A1 (solute carrier family 9 member A1)

Gene set: metacycline-2901
